Organism: Homo sapiens
Source: Enrichr library LINCS L1000 Chem Pert
Set type: genes differentially expressed after treatment with a drug or compound
Resource: https://clue.io/

Up-regulated or higher (21):
CDV3 CRYGA BHLHE40 CD44 ADH5 DNAI2 NOS3 APPBP2 NRIP3 HNRNPH2 ARHGAP35 AMACR VAV3 HSD17B11 COQ8A ALDH6A1 TRAPPC6A CPNE6 FBXO11 CRYGC TPI1

Down-regulated or lower (5):
- CYP2C9 (cytochrome P450 family 2 subfamily C member 9)
- ALG8 (ALG8 alpha-1,3-glucosyltransferase)
- LRPAP1 (LDL receptor related protein associated protein 1)
- UBQLN2 (ubiquilin 2)
- KLF3-AS1 (KLF3 antisense RNA 1)

Gene list: CPC018 HT29 6H-BRD-K03015355-10.0
